BRD-K13169950_-666_HEPG2_6.0_h_10.0_um
Homo sapiens, Harmonizome dataset LINCS L1000 CMAP Signatures of Differentially Expressed Genes for Small Molecules

Set type: small molecule perturbation
Association: gene-small molecule associations by differential expression of gene following small molecule perturbation
Measurement: gene expression by L1000 assay

Increased expression (77):
- 1060P11.3
- ABHD4 (abhydrolase domain containing 4, N-acyl phospholipase B)
- ATF3 (activating transcription factor 3)
- ATP2B1 (ATPase plasma membrane Ca2+ transporting 1)
- BAG3 (BAG cochaperone 3)
- BNIP3 (BCL2 interacting protein 3)
- BNIP3L (BCL2 interacting protein 3 like)
- CCL18 (C-C motif chemokine ligand 18)
- CD163 (CD163 molecule)
- CD52 (CD52 molecule)
- CD9 (CD9 molecule)
- CDKN1A (cyclin dependent kinase inhibitor 1A)
- CHI3L1 (chitinase 3 like 1)
- CHIC2 (cysteine rich hydrophobic domain 2)
- CLGN (calmegin)
- COX7A1 (cytochrome c oxidase subunit 7A1)
- CPM (carboxypeptidase M)
- CXCL8 (C-X-C motif chemokine ligand 8)
- DCN (decorin)
- DDIT4 (DNA damage inducible transcript 4)
- DUSP1 (dual specificity phosphatase 1)
- DUSP3 (dual specificity phosphatase 3)
- F2RL1 (F2R like trypsin receptor 1)
- F3 (coagulation factor III, tissue factor)
- FASTKD5 (FASTK mitochondrial RNA regulator 5)
- FOS (Fos proto-oncogene, AP-1 transcription factor subunit)
- FOSL1 (FOS like 1, AP-1 transcription factor subunit)
- GADD45B (growth arrest and DNA damage inducible beta)
- GAS6 (growth arrest specific 6)
- GLIPR1 (GLI pathogenesis related 1)
- GNG11 (G protein subunit gamma 11)
- GREM1 (gremlin 1, DAN family BMP antagonist)
- GSTM3 (glutathione S-transferase mu 3)
- HMOX1 (heme oxygenase 1)
- HSPA1A (heat shock protein family A (Hsp70) member 1A)
- HSPA2 (heat shock protein family A (Hsp70) member 2)
- HSPA6 (heat shock protein family A (Hsp70) member 6)
- HSPA8 (heat shock protein family A (Hsp70) member 8)
- HSPH1 (heat shock protein family H (Hsp110) member 1)
- IER5 (immediate early response 5)
- IKZF1 (IKAROS family zinc finger 1)
- IRS2 (insulin receptor substrate 2)
- KDM3A (lysine demethylase 3A)
- KLF11 (KLF transcription factor 11)
- KLF4 (KLF transcription factor 4)
- KRT19 (keratin 19)
- LDHB (lactate dehydrogenase B)
- LDLR (low density lipoprotein receptor)
- LXN (latexin)
- LY96 (lymphocyte antigen 96)
- MAFF (MAF bZIP transcription factor F)
- MAP1LC3B (microtubule associated protein 1 light chain 3 beta)
- MAP7 (microtubule associated protein 7)
- MIR22HG (MIR22 host gene)
- MLF1 (myeloid leukemia factor 1)
- MT1M (metallothionein 1M)
- NTRK2 (neurotrophic receptor tyrosine kinase 2)
- NUDT9 (nudix hydrolase 9)
- PHLDA2 (pleckstrin homology like domain family A member 2)
- PLAT (plasminogen activator, tissue type)
- PLOD2 (procollagen-lysine,2-oxoglutarate 5-dioxygenase 2)
- PMP22 (peripheral myelin protein 22)
- PRR7 (proline rich 7, synaptic)
- PTPRE (protein tyrosine phosphatase receptor type E)
- RASSF2 (Ras association domain family member 2)
- RIOK3 (RIO kinase 3)
- SCUBE2 (signal peptide, CUB domain and EGF like domain containing 2)
- SERPINE1 (serpin family E member 1)
- SFN (stratifin)
- SFRP4 (secreted frizzled related protein 4)
- SLC16A3 (solute carrier family 16 member 3)
- SLC2A3 (solute carrier family 2 member 3)
- SRGN (serglycin)
- STEAP1 (STEAP family member 1)
- TMEM158 (transmembrane protein 158)
- TUFT1 (tuftelin 1)
- TXNRD1 (thioredoxin reductase 1)

Decreased expression (23):
BEX1, ADGRL2, GRB14, CD24, CEBPA, POLG2, TUBB, ST6GAL1, COBLL1, IRS1, SOX11, NR2F2, RGS1, TOP2A, CCND1, ALDH3A2, IDH2, SLC3A1, ERBB2, CP, ID2, NR2F1, ELP1
